# Microglia Rett Syndrome Cellular GSE90736 1

Organism: Mus musculus
Source: Enrichr library RNAseq Automatic GEO Signatures Mouse
Set type: genes differentially expressed between conditions of a GEO RNA-seq study

Up-regulated or higher (250):
Hpse Eif4e3 Spn Idi2 Edem1 Gsr Esr1 Rnf212 Gstp2 Plppr5 Birc5 Gpr174 Vps8 Zbtb8b Ighj4 Gm1972 Lilra6 Adgrl3 Gm2897 Nfatc2ip Ncapg2 Adgrb3 4930444P10Rik Khdrbs3 Gm18422
Gm13548 Foxn1 Apol7e Gm15374 Spata31g1 Tspan32 Atf7ip2 Ezh2 Slc14a1 B4galt5 Zfp873 Emilin2 Gm14659 Cars1 Atp8b4 Hsd11b1 Gm15076 Zfp202 Arap2 Ighj3 Gpr82 Gm13378 Bco1 Vti1a Slc15a3
Cntfr Sell Lrrc4 Gpr157 Zfp329 A530064D06RIK Gm12543 Mcemp1 Angptl1 Sgk2 Ikzf3 Gm14912 Ccdc125 Med20 Zfp1001 Krt80 Sp140l2 Gm4734 Tsc22d2 Gm17409 Nmral1 Adamts20 Clec1b F3 Ccr6
Guca1b Nlrp10 Fpr2 9430038I01Rik Myo9a Lpar3 Gm6745 Cd300lb Sirpb1c Mmp21 Adgre4 Nox4 Adamts16 Dao Lsm11 Gm12889 Arhgef37 Rhox4b Csmd3 Zc3h12d Mrpl48 Itgb7 Nav3 Cd44 Rgl1
Msh5 Wdr46-ps Folh1 GM13225 Lilrb4a Cass4 Plbd1 Rnf17 Atp13a4 Ighd Mmp16 Eps8 Lilrb4b Mthfd2 Vmn1r-ps145 Kdm2b 4932416K20Rik Ahr Gm14849 Utp14a Cryba1 Agbl1 Fgr Kcnj16 Hyal5
Il6st Zfp979 Hyal4 Gm10251 Gvin-ps2 Uevld Cyp19a1 Trem3 Gm11231 Trdmt1 Ppp4r1l-ps Cntnap4 Padi4 Lrrc18 Hmgb1-ps8 Arhgap15 Mlh3 Klra2 Itgal Fermt1 Ceacam16 Atrip Gm10604 Sec16b Otoa
Gm31663 Dgkd Kbtbd6 Gm18829 Gm3005 Gpr151 Arl5b Gm10563 Zfp407 E2f2 Rnf180 Dnah10 Polq Prr5 Gm16177 Gm28693 Sirpb1b Avpr2 Slc7a11 GM10800 Arrb1 Tiam1 Tpd52 Bpgm Adgre5
Alyreffm1 Clint1 Ttll1 Alox5 Serpinb10 Gpr141 Mefv Clec4a1 Chrna2 Gm37246 Sirpd Adra1a Dusp5 Gm6198 Gda Aldh1l2 Gm17213 Prps1l1 GM28048 Vcp-rs Igf2bp2 Pycr1 Lsp1 Papss2 Gm12870
Naip3 Dmp1 Lrrc2 Tango2 Gm11759 Gm17907 Tnc Ighj2 Pdss2 Gm15071 Adss1 Cd300ld Ptgir Gm17951 Rpl37rt Vax2 Brinp3 Pfdn4 Ubl3 Apoc2 Gm12070 Cenpf Prkx Clec11a Rnf150
Coro1c 1600029O15Rik Ifi208 Hsf2bp Gm15369 Asprv1 Nup107 Mob3c Gm18988 Fgfr3 GM10571 Cdh6 Slc5a11 GM11027 Gm43384 A630001G21Rik Gm14917 Cytip Tnfrsf26 Zc3hav1 Zfp989 Myo1g Tdg Clec4e Crb1-ps

Down-regulated or lower (249):
Itm2a, B4galt2, Ogdhl, Esrrb, Hid1, Eno2, Tcaf2, Opalin, Apbb1, Cd59a, Tyro3, Tmem200c, Mecp2, Nova2, Lama1, Rpl9-ps1, Mlf1, Trpc6, Igfbp2, Procr, Fbxo44, Pam16l, Kcna3, Dcaf12l1, Wfdc2,
Kcnj13, Drc7, Smco4, Cfap184, C1s1, Col9a3, Map3k6, H2-T11-ps, Snx33, Ly6a, Tmem254, Pex5l, Nr1d2, Il34, Ca2, Myl9, Gsta4, Folr1, Sptlc3, Tmem92, Xkr4, Tmem102, Smpd1, Tmem107, Grin2d,
Armcx2, Cacng8, Crip2, AU021092, Ephx2, Edn3, Tcaf1, Apod, Plch1, Htra4, Hspa1b, Kifc2, Wdr45, Col8a2, Zscan18, Pik3ip1, Aplp1, Plek2, Gm20878, Col4a1, Rgs4, Tafa3, Arc, Hs6st2, Pvrig,
Tstd1, Fam20c, Erbb3, Tceal5, Steap1, Pagr1b, Ackr3, Id3, Erich3, Pxdc1, Eml2, Pacrg, Upp1, Cldn2, Pank1, Dnaaf19, Ly6c1, Src, Got2, Thbs3, Zfp511, Rgs5, Map1a, Pakap, Nr1d1,
Chdh, Olfm2, Cfap126, Sst, Itgax, BC022687, Hoatz, Gnb5, Pnma8b, Zcchc18, Tubb4b, Vcam1, Frat1, Chsy3, Camk2n2, Slco1a5, Prkcz, Rhod, Mal, Myrip, Kpna2-ps, Pdxk, Comp, Ly6g6e, Hspb8,
Dbp, Nsg2, Gm7890, Gm13283, Ptprd, Efhb, Lynx1, Kcna6, Kcna5, Smarca1, Gm15459, Selenow, Apol7b, Slc7a4, 6820408C15Rik, Etnk2, Fndc7, Lgals3bp, Chd5, Nek10, Apcdd1, Ctxn1, Tgtp1, Slc6a20a, Gpr162,
Gm13285, Hspb1, Rgs3, Itih2, Arhgdig, Tmem59l, Fndc4, Scn4b, Sema3b, Gm8696, Laptm4b, Sncb, Vtn, Cimap3, Ecrg4, Atp5mc2, Slc2a13, Cacna1f, Ccdc177, Efnb3, Cd34, Sntg2, AC152063.15, Cldn1, Krt8,
Gprasp2, Cldn9, Endod1, Lrrn4, Scg5, Gdf7, Fam43a, Stac2, Cacnb3, Krt18, Kcnj9, Cntnap2, Pir, Gm7599, Dnajb9, Insc, Pdpn, Tmx4, Fhdc1, Gpr31b, Gm10643, Pla2g5, Dct, Islr2, Smim24,
mt-Nd6, Igfbp3, Fuom, Pdgfd, Agap2, Ca11, H2ac23, Zcchc3, Gpx8, Dbpht2, Atp23, Isg15, Pon1, Rragd, Perp, Fam163b, Rdh5, Ppm1j, Plk2, Epm2aip1, Gm9800, Dbn1, mt-Atp6, Col1a2, Fn3k,
Gjc2, Cd200, Adamtsl2, Map9, Nqo1, Tcim, Cx3cl1, Ypel4, Gm11545, Prrg2, Mt3, Pkp3, Cilp2, Aqp1, Cltrn, Ephx1, Mif, Pdzrn3, 1500009L16Rik, Selenom, Sfrp1, Clmp, Cfap206, Pacsin3

Study: GSE90736
